Gene list: HEATR9
Species: Homo sapiens
Database: Harmonizome dataset LINCS L1000 CMAP CRISPR Knockout Consensus Signatures
Description: HEAT repeat containing 9 (NCBI Entrez Gene Database, 256957)
Link: https://ncbi.nlm.nih.gov/gene/256957
Set type: gene perturbation
Association: gene-gene associations by differential expression of gene A following perturbation of gene B
Measurement: gene expression by L1000 assay

Increased expression (250):
LCN2, SSBP2, HSPB1, CD9, RAPSN, HMGCS1, CA12, ZNF91, FCGBP, PCP4, BBLN, CHI3L1, BMP4, WDR7, TMT1A, CCL20, F2RL1, SORL1, CXADR, RETREG1, SC5D, DEGS1, CFB, RPS4Y1, SCNN1A,
SERINC5, NPTX2, SCAND1, FADS1, ASS1, CNPY3, MT1X, ALDH2, PRKACB, BAX, ALOX5, BLNK, ERBB3, TNFSF13, POLR2L, BCHE, TBCB, ICAM2, UCP2, METRN, RRBP1, FST, POU2AF1, PTK2B, IPO13,
PHF20, TRAPPC6A, NMU, COL11A1, NVL, QPCT, GPSM2, IGFBP2, RIPK4, MLF1, MAOA, AHNAK2, TMBIM1, CTDSPL, CYFIP2, AHR, COQ8A, APMAP, PLA2G2A, ZNF544, RDH11, PKIA, THBS2, ADD3, CXCL14,
HAMP, GPX3, HTRA1, EPHX1, CXCL1, DHRS2, TP53TG1, TSPO, CTSD, EFNA1, ZNF423, PIK3IP1, ZNF432, NOTCH1, MZB1, SDF2L1, TGFBI, GAP43, PITX3, POLR2I, ST6GAL1, CD4, TMX4, MAL, IDH2,
ACAT2, SHB, CLIP2, MT1HL1, NUPR1, NANS, LEF1, KCTD12, AEBP1, ALDH3A2, MGP, HLA-DMA, MCUB, CERS6, LTBP2, VWA5A, NSG1, ACTN1, MT1H, IFITM3, KCNQ1, PECR, SEMA3F, FGG, RNF167,
FXYD5, PLCB1, ZFP36L1, STEAP1, CP, RTN1, SH3TC1, ABAT, SH3BGRL3, NUCKS1, TUBA4A, EEF1D, SLC39A8, RTN3, LSP1, PPP1R3C, TECR, CALM3, FAM111A, FCER1A, RAB14, H1-0, FTH1, LTB, APOC1,
PPDPF, DDAH2, CYB5R3, MT1G, MOAP1, FLRT3, MAP1B, HLA-DPA1, FPR1, CTSH, SYBU, FCGR2B, CLDN3, BTG2, CD19, COPE, FGFR1, MRPL23, ATP2A3, NPM3, THEMIS2, KDM5D, MFNG, ZNF329, CRTAC1,
CD79A, SF3A2, TXNDC9, BRD2, MBL2, DUSP4, IQGAP2, HIGD2A, PGLS, PTP4A2, MYO5C, ZNF274, ATP6V0E2, GNAO1, SLC1A1, RAB13, AAMDC, CYP4B1, VPS4B, RPS27L, ZSCAN18, IFITM2, ITM2C, PEG10, NDRG1,
SQSTM1, IL1R1, SCG5, EFNA5, CAMP, BMP2, TMED9, BRD4, PACSIN2, FOLR3, HNRNPA0, RXRA, LPAR6, CYP1B1, CTDSP1, CXCL3, CTBS, NELL2, TCL1A, CLEC11A, ME1, FN1, NSMF, ADK, ISOC2,
JUP, C2, GCHFR, CLEC2B, GALNT2, APH1A, USP14, LYPD1, MRPL2, GTF2IRD1, BARD1, TBL2, PSMF1, BGN, EIF1AY, CTNND1, DACH1, CCDC47, NDC80, VPREB3, DNTT, JUND, ATP5F1E, ELK3, CD52

Decreased expression (249):
CA2, MAP7, ADO, EGR2, COL15A1, HPGD, ENPP2, SPRED2, XPO7, SFRP1, CXCL10, MARCKS, IDO1, CCL5, KRT17, TNFSF10, ADAMTS5, SLC16A1, TBX3, CST7, HSPB8, MXRA7, RCAN1, XIC, CCL4,
RALB, SERPINA1, RSAD2, GREB1, MYBPC1, CXCL11, GABRP, IFIT3, HNMT, GUCY2C, SEMA6A, TARP, BASP1, COL4A2, STOM, TLK2, GRIA2, KLF4, SLC27A2, ADM, CBX1, OASL, SEC14L1, MEIS1, ADAT1,
MAGEA3, SLC75A1, DIO2, GSTA1, ALDH1A2, CCL8, TLE4, NES, LUM, PDZK1, RHOBTB3, COG7, MSX1, SCD5, DNAJA3, GZMA, DUSP5, CXCL13, AIM2, GPATCH8, ACTB, NTRK2, DMD, CITED2, YWHAQ,
PRF1, ANO1, SPRR3, CDC42EP4, ABCG2, CEACAM1, HERC5, FABP5, DDX21, ELAPOR1, GRAMD2B, TCF21, CEACAM6, SRSF1, RPL10, EEF1A2, CDC42EP3, CHN1, FGF13, CGA, MYBL1, USP12P1, MAN2A1, CPA3, PLPP3,
NKG7, MEX3D, ANXA3, SIRT3, CADPS2, VLDLR, ACE2, TENT5A, TPBG, ANXA1, AGTR1, CTSW, GRB7, GOLGA8A, CD8A, FNBP1, AKAP7, RGCC, MET, MAMLD1, HSP90AA1, KLRK1, HSPA1A, GBP1, DRC9,
FBN1, ZNF652, ZEB2, MS4A3, TMEM131L, NAV3, IFI27, FMO1, PBX1, STX18, WSB2, DLK1, CLDND1, RTN2, PHB1, WFDC1, BEX1, WNT5A, SLC22A4, CLIC3, SLC25A37, OLR1, SNAI2, ANKRD10, EPB41L3,
H2BC12, ALOX5AP, ITPR1, DDX17, GUSBP3, DAXX, IRF8, OXTR, TUBGCP4, RAB21, CXCR4, NID1, TRIP6, TNFAIP6, FAXDC2, PIP4K2A, ADAM12, SIAH2, IL32, PCSK6, HMGCS2, EFHD1, GZMH, RRAGA, SET,
ORC1, IL2RB, RNFT1, CLIP1, ATXN1, UBB, C7, DPP8, GGT1, NR4A3, TFF3, MTCL1, H3-3B, SCGB1D2, EXOC5, DST, BAG2, NEFH, DCTN4, MARF1, CTPS1, WARS1, PSG5, MAP3K5, ZNF512B,
SLC6A8, GNS, UCK2, LGALS3BP, PPID, ASAP1, HSP90AB1, KIFAP3, FILIP1L, RHOF, ACADL, RASIP1, CORO1C, PILRB, JAK2, NMD3, CLIC2, ALDH5A1, FMOD, GZMB, CPD, FGFR3, LDB2, FGFR2, PITRM1,
TMCC2, FXYD6, IGF2BP3, NFE2L1, IRF1, XCL1, ENPEP, RAN, RFC5, IVNS1ABP, SERPINE2, NIBAN1, KPNA2, SLCO4A1, PCK1, PSAT1, TCIM, CHN2, HOPX, VEGFD, RHOH, FXYD3, ZNF532, SLAMF7
